# Genes Changed By HSP90 Inhibitor In Quadriceps Of R6/2 Mice GSE95602

Organism: Mus musculus
Source: Enrichr library HDSigDB Mouse 2021
Set type: gene signatures collected for Huntington's disease research
Resource: https://www.hdinhd.org/

Genes (85):
Adgrf5 Ahsa1 Ampd3 Ankrd34a Atad2 Atoh1 Atp2a1 B3gat2 Bag3 Cacybp Ccdc117 Ccr6 Chordc1 Cldn15 Cndp1 Cntf Cox15 Cripto Cyp1a1 Cyp27a1 Dedd2 Dgkk Dlx3 Dnaja1 Dnajb1
Dok6 Edrf1 Egfr Eln Esrp1 Fam107a Fgfr3 Fkbp4 Glra2 Gnat2 Golt1a Gpihbp1 Gprasp1 Grxcr1 Hhex Hilpda Hoxc13 Hsp90aa1 Hspa1a Hspa1b Hspa4l Hspd1 Hsph1 Isl1 Lin7b
Lrr1 Magea6 Myh4 Nat1 Neil3 Nle1 Nppc Otop2 P4ha1 Pcdh8 Pde4c Pelo Phlda2 Rassf4 Rc3h1 Rgs17 S100a10 Samd7 Sema3f Serinc3 Serpinh1 Slc26a4 Slc27a5 Slc29a2 Slc2a2
Slc43a3 Slc5a3 Snca Stip1 Swt1 Tfap2c Tgm2 Tmem33 Unc45b Vasn

Study: GSE95602
